Set: BC-82-PP66_1uM
Species: Homo sapiens
Database: Harmonizome dataset NIBR DRUG-seq U2OS MoA Box Gene Expression Profiles
Description: Dose=1uM, (E)-N'-(1-(5-chloro-2-hydroxyphenyl)ethylidene)-3-(morpholinosulfonyl)benzohydrazide, KDM1A inhibitor;KDM1A (LSD1) inhibitor targeting KDM1A (Novartis, 135743577)
Link: https://pubchem.ncbi.nlm.nih.gov/compound/135743577
Set type: drug perturbation
Association: gene-drug perturbation associations by differential expression of gene following drug perturbation
Measurement: gene expression by RNA-seq

Increased expression (214):
TPI1, PGK1, CA9, KRT17, RPL35, RPS18, GAPDH, GUK1, RPL31, RPL7A, S100A9, RPL18A, RPS19, RPL28, RPS5, ENO2, HDAC5, RPL37, LOC112694756, RPLP1, C1QL1, TNIP1, MRPL13, MZT2A, VKORC1,
LGALS1, SERF2, RPS9, DDIT4, UBA52, RPS3, TMSB10, ZP4, DDTL, C12orf57, TNNT1, RPL36, RPS15, EEF1D, RPL15, MZT2B, RPS11, RPLP2, SERPING1, SLC2A1, PHPT1, FAM162A, RPL37A, FAU, IER3,
P4HB, LDHA, SDC4, WDR54, C5orf46, PPP1R14B, RPL3, FAAP20, EIF4EBP1, TMEM258, RPL18, PDXK, ENO1, GPX1, PFKL, RPL19, ATF4, NOP53, OST4, RPS2, RACK1, ALDOC, TMEM160, RPS10, TIMP1,
CST3, RPS14, SPSB3, SMIM29, SSR4, RPL13A, RNF181, SELENOW, RPSA, MT2A, GSTP1, RPL8, PFDN5, LSM7, SNTA1, SH3BGRL3, HCFC1R1, GNPDA1, NDRG1, RPL10A, C19orf33, COX4I1, NDUFB11, DNAJB2, BCL7C,
S100A10, METTL26, ARLN, ACAP1, WDR13, CHLSN, VEGFB, PAXX, VIM, ERGIC3, POLR2I, PLOD1, AURKAIP1, PPP1R16A, RALY, CD81, TLE5, RHOG, SLAMF9, NDUFA3, NDUFS7, CMTM3, CSRP1, MAFF, PPDPF,
SLC3A2, FIBP, TMEM134, SLC66A2, BAX, FBL, RPL4, SERPINE1, TUBA1A, JPT2, RPS16, LY6E, PMEPA1, RPL29, PTPRF, LIMK2, NME4, SNRPD2, LINC02762, GIT1, MYL2, ILK, DMBT1, MFGE8, NENF,
RPL38, GPX4, ITGB5, SPNS3, TBC1D9B, FIBCD1, S100A11, CYB5R3, BLVRB, TUBA1C, SH3GL1, CHMP2A, SFXN3, ITM2C, TRPM2, NT5DC2, APOBEC3B, ELOB, TRAP1, VMA21, LIMD2, ARPC4-TTLL3, ACADVL, TMEM106C, IMPDH2,
TAGLN, RNF138, BRK1, CDPF1, POLD2, PGLS, TMEM219, IL18, NPPB, RBCK1, RPS27, MYL6B, S100A6, RPL26, AGPAT2, KLHDC3, ATF3, RASSF7, MGST3, HLA-B, ATP6V0B, MDH2, OBSL1, ATP5MC2, CUEDC1,
PITPNM1, ZNF395, UPRT, PHLDA3, RAB11FIP5, SHC1, MT1E, RRAS, DNAJC4, HGS, SLC12A5, SLC38A10, STC1, NINJ1

Decreased expression (150):
- DHRS2 (dehydrogenase/reductase 2)
- HSPA1A (heat shock protein family A (Hsp70) member 1A)
- DCTPP1 (dCTP pyrophosphatase 1)
- HNRNPAB (heterogeneous nuclear ribonucleoprotein A/B)
- HSP90AB1 (heat shock protein 90 alpha family class B member 1)
- EIF5 (eukaryotic translation initiation factor 5)
- DNAJC5 (DnaJ heat shock protein family (Hsp40) member C5)
- TRIM16 (tripartite motif containing 16)
- VCP (valosin containing protein)
- MCM3 (minichromosome maintenance complex component 3)
- XPO1 (exportin 1)
- HTATIP2 (HIV-1 Tat interactive protein 2)
- RBM14-RBM4 (RBM14-RBM4 readthrough)
- DNAJA1 (DnaJ heat shock protein family (Hsp40) member A1)
- SRSF2 (serine and arginine rich splicing factor 2)
- FKBP4 (FKBP prolyl isomerase 4)
- PCBP1 (poly(rC) binding protein 1)
- HSP90AA1 (heat shock protein 90 alpha family class A member 1)
- CYCS (cytochrome c, somatic)
- CTSL (cathepsin L)
- HSPA8 (heat shock protein family A (Hsp70) member 8)
- JPT1 (Jupiter microtubule associated homolog 1)
- PRDX1 (peroxiredoxin 1)
- SND1 (staphylococcal nuclease and tudor domain containing 1)
- AFG3L2 (AFG3 like matrix AAA peptidase subunit 2)
- ADNP (activity dependent neuroprotector homeobox)
- PRPF19 (pre-mRNA processing factor 19)
- EIF2S1 (eukaryotic translation initiation factor 2 subunit alpha)
- XRCC6 (X-ray repair cross complementing 6)
- NOP56 (NOP56 ribonucleoprotein)
- MRPL20 (mitochondrial ribosomal protein L20)
- CCT3 (chaperonin containing TCP1 subunit 3)
- HNRNPDL (heterogeneous nuclear ribonucleoprotein D like)
- MAT2A (methionine adenosyltransferase 2A)
- PFDN1 (prefoldin subunit 1)
- LTV1 (LTV1 ribosome biogenesis factor)
- KPNB1 (karyopherin subunit beta 1)
- HNRNPU (heterogeneous nuclear ribonucleoprotein U)
- WDR46 (WD repeat domain 46)
- HSPA5 (heat shock protein family A (Hsp70) member 5)
- IPO11 (importin 11)
- LBHD1 (LBH domain containing 1)
- NDUFS1 (NADH:ubiquinone oxidoreductase core subunit S1)
- HNRNPD (heterogeneous nuclear ribonucleoprotein D)
- RHOBTB3 (Rho related BTB domain containing 3)
- BCCIP (BRCA2 and CDKN1A interacting protein)
- AKIRIN1 (akirin 1)
- MTHFD1 (methylenetetrahydrofolate dehydrogenase, cyclohydrolase and formyltetrahydrofolate synthetase 1)
- MRM3 (mitochondrial rRNA methyltransferase 3)
- CYB561 (cytochrome b561)
- PRAME (PRAME nuclear receptor transcriptional regulator)
- CENPF (centromere protein F)
- SF3A1 (splicing factor 3a subunit 1)
- TAF11 (TATA-box binding protein associated factor 11)
- EBNA1BP2 (EBNA1 binding protein 2)
- SNAPC1 (small nuclear RNA activating complex polypeptide 1)
- HNRNPA2B1 (heterogeneous nuclear ribonucleoprotein A2/B1)
- CCT7 (chaperonin containing TCP1 subunit 7)
- RRP36 (ribosomal RNA processing 36)
- MAGEA11 (MAGE family member A11)
- MAGED1 (MAGE family member D1)
- KIF5B (kinesin family member 5B)
- RDH11 (retinol dehydrogenase 11)
- SERPINH1 (serpin family H member 1)
- MCM7 (minichromosome maintenance complex component 7)
- CNBP (CCHC-type zinc finger nucleic acid binding protein)
- KTN1 (kinectin 1)
- RHOA (ras homolog family member A)
- SRFBP1 (serum response factor binding protein 1)
- COA4 (cytochrome c oxidase assembly factor 4 homolog)
- EARS2 (glutamyl-tRNA synthetase 2, mitochondrial)
- CNDP2 (carnosine dipeptidase 2)
- CSE1L (chromosome segregation 1 like)
- EFTUD2 (elongation factor Tu GTP binding domain containing 2)
- SFPQ (splicing factor proline and glutamine rich)
- UCP2 (uncoupling protein 2)
- STIP1 (stress induced phosphoprotein 1)
- RHOB (ras homolog family member B)
- IPO4 (importin 4)
- SDF2L1 (stromal cell derived factor 2 like 1)
- ATF6 (activating transcription factor 6)
- MRPS10 (mitochondrial ribosomal protein S10)
- FTSJ3 (FtsJ RNA 2'-O-methyltransferase 3)
- XPO5 (exportin 5)
- TMEM271 (transmembrane protein 271)
- AKAP8 (A-kinase anchoring protein 8)
- PLK1 (polo like kinase 1)
- CAPRIN1 (cell cycle associated protein 1)
- CLTC (clathrin heavy chain)
- RAN (RAN, member RAS oncogene family)
- PHAX (phosphorylated adaptor for RNA export)
- BABAM2 (BRISC and BRCA1 A complex member 2)
- MRPS7 (mitochondrial ribosomal protein S7)
- TMEM177 (transmembrane protein 177)
- AURKA (aurora kinase A)
- PTCD3 (pentatricopeptide repeat domain 3)
- BYSL (bystin like)
- NUP54 (nucleoporin 54)
- SNX5 (sorting nexin 5)
- DNMT1 (DNA methyltransferase 1)
- LUC7L (LUC7 like)
- SUPT16H (SPT16 homolog, facilitates chromatin remodeling subunit)
- VPS29 (VPS29 retromer complex component)
- NDN (necdin, MAGE family member)
- TFIP11 (tuftelin interacting protein 11)
- MAGEC1 (MAGE family member C1)
- RNPS1 (RNA binding protein with serine rich domain 1)
- RRP12 (ribosomal RNA processing 12 homolog)
- ELAVL1 (ELAV like RNA binding protein 1)
- GPATCH4 (G-patch domain containing 4 (gene/pseudogene))
- MAGEA12 (MAGE family member A12)
- NDUFAF8 (NADH:ubiquinone oxidoreductase complex assembly factor 8)
- NUP62 (nucleoporin 62)
- USP21 (ubiquitin specific peptidase 21)
- MRPS34 (mitochondrial ribosomal protein S34)
- PSMD7 (proteasome 26S subunit, non-ATPase 7)
- TCP1 (t-complex 1)
- UBL4A (ubiquitin like 4A)
- SNX2 (sorting nexin 2)
- SF3B3 (splicing factor 3b subunit 3)
- RTCB (RNA 2',3'-cyclic phosphate and 5'-OH ligase)
- RNASE7 (ribonuclease A family member 7)
- HSPD1 (heat shock protein family D (Hsp60) member 1)
- MED24 (mediator complex subunit 24)
- ASMTL (acetylserotonin O-methyltransferase like)
- DNAJB1 (DnaJ heat shock protein family (Hsp40) member B1)
- MRPS17 (mitochondrial ribosomal protein S17)
- WDR82 (WD repeat domain 82)
- TMEM186 (transmembrane protein 186)
- EIF3I (eukaryotic translation initiation factor 3 subunit I)
- BEX2 (brain expressed X-linked 2)
- DNAJA3 (DnaJ heat shock protein family (Hsp40) member A3)
- HNRNPF (heterogeneous nuclear ribonucleoprotein F)
- PPRC1 (PPARG related coactivator 1)
- PDCD2 (programmed cell death 2)
- TACC3 (transforming acidic coiled-coil containing protein 3)
- COG4 (component of oligomeric golgi complex 4)
- LAYN (layilin)
- OSBPL10 (oxysterol binding protein like 10)
- MAGEA3 (MAGE family member A3)
- SAFB2 (scaffold attachment factor B2)
- HNRNPC (heterogeneous nuclear ribonucleoprotein C)
- KIF20A (kinesin family member 20A)
- SDHAF3 (succinate dehydrogenase complex assembly factor 3)
- EIF3B (eukaryotic translation initiation factor 3 subunit B)
- USP39 (ubiquitin specific peptidase 39)
- ZC3H15 (zinc finger CCCH-type containing 15)
- TMX2 (thioredoxin related transmembrane protein 2)
- TLN1 (talin 1)
- RUVBL1 (RuvB like AAA ATPase 1)
